bisoprolol-2642
Homo sapiens, Harmonizome dataset CMAP Signatures of Differentially Expressed Genes for Small Molecules

Set type: small molecule perturbation
Association: gene-small molecule associations by differential expression of gene following small molecule perturbation
Measurement: gene expression by microarray

Increased expression (95):
AAGAB ADAMTS13 ALDH5A1 AMH ATG16L1 C1QL1 C2orf68 CA4 CAMK2B CCL21 CDH6 CDH8 CHRNA4 CHST5 CLDN11 CLDN6 CLPS CNOT4 CNPPD1 COL21A1 COL6A1 DAPK2 DCAF4 DIAPH2 DLX2
DRC9 EDDM3B FAM131A FGF16 FOLH1 GFOD1 GLS GSTA3 HNF1B HR ICAM5 IFT38 IGFBP5 IRF2BP1 JHY JUN KCNAB3 KCNN2 KCNS1 KCTD12 KCTD20 KDM4C KEL KRT37 LOC399491
MAP9 MINK1 MITF MLC1 MOGAT2 NEK1 NMT1 NOP16 NOS1 NPY6RP NSUN6 PAIP2B PLD3 PLK4 PPFIBP2 PRDX2 PRRG4 PTGER3 QPCT RAG2 RBMS3 RPS28 RRP12 SAG SEMA6A
SIN3B SKIC8 SLC2A9 SLC5A2 SSBP1 STEAP1 SUGP1 TLX1 TPMT TSPAN2 TTLL5 TYRP1 UBOX5 UTS2 VASH2 VPS53 WNT16 XDH ZFAND5 ZNF778

Decreased expression (99):
- LYPD1 (LY6/PLAUR domain containing 1)
- NKAIN1 (sodium/potassium transporting ATPase interacting 1)
- ZNF573 (zinc finger protein 573)
- ABLIM3 (actin binding LIM protein family member 3)
- RNF122 (ring finger protein 122)
- SLC17A5 (solute carrier family 17 member 5)
- ROBO1 (roundabout guidance receptor 1)
- H4C4 (H4 clustered histone 4)
- EMID1 (EMI domain containing 1)
- GEMIN8 (gem nuclear organelle associated protein 8)
- TPCN1 (two pore segment channel 1)
- NIPAL2 (NIPA like domain containing 2)
- TBL1XR1 (TBL1X/Y related 1)
- SPINK5 (serine peptidase inhibitor Kazal type 5)
- PRICKLE3 (prickle planar cell polarity protein 3)
- CRYBB2P1 (crystallin beta B2 pseudogene 1)
- PHEX (phosphate regulating endopeptidase X-linked)
- ADGRE5 (adhesion G protein-coupled receptor E5)
- NSD1 (nuclear receptor binding SET domain protein 1)
- USB1 (U6 snRNA biogenesis phosphodiesterase 1)
- GRPR (gastrin releasing peptide receptor)
- ZC3H3 (zinc finger CCCH-type containing 3)
- LHX1 (LIM homeobox 1)
- NECAP2 (NECAP endocytosis associated 2)
- PADI1 (peptidyl arginine deiminase 1)
- CENPQ (centromere protein Q)
- ALOX12P2 (arachidonate 12-lipoxygenase pseudogene 2)
- UBXN6 (UBX domain protein 6)
- SCD5 (stearoyl-CoA desaturase 5)
- DGKE (diacylglycerol kinase epsilon)
- STXBP2 (syntaxin binding protein 2)
- NDE1 (nudE neurodevelopment protein 1)
- FSD1 (fibronectin type III and SPRY domain containing 1)
- DUSP13B (dual specificity phosphatase 13B)
- JMJD4 (jumonji domain containing 4)
- MTNAP1 (mitochondrial nucleoid associated protein 1)
- CDK3 (cyclin dependent kinase 3)
- DYSF (dysferlin)
- LARP6 (La ribonucleoprotein 6, translational regulator)
- RIPK4 (receptor interacting serine/threonine kinase 4)
- SPINK4 (serine peptidase inhibitor Kazal type 4)
- SUN2 (Sad1 and UNC84 domain containing 2)
- IMPA1 (inositol monophosphatase 1)
- CCT6B (chaperonin containing TCP1 subunit 6B)
- NRSN2 (neurensin 2)
- RFNG (RFNG O-fucosylpeptide 3-beta-N-acetylglucosaminyltransferase)
- GIT1 (GIT ArfGAP 1)
- ZDHHC14 (zDHHC palmitoyltransferase 14)
- ZDHHC18 (zDHHC palmitoyltransferase 18)
- BMP4 (bone morphogenetic protein 4)
- CYP17A1 (cytochrome P450 family 17 subfamily A member 1)
- RASSF1 (Ras association domain family member 1)
- OR7E156P (olfactory receptor family 7 subfamily E member 156 pseudogene)
- RPL13P5 (ribosomal protein L13 pseudogene 5)
- HIRIP3 (HIRA interacting protein 3)
- CNP (2',3'-cyclic nucleotide 3' phosphodiesterase)
- NBEAL2 (neurobeachin like 2)
- MANBA (mannosidase beta)
- MRM1 (mitochondrial rRNA methyltransferase 1)
- GAB2 (GRB2 associated binding protein 2)
- SMPDL3B (sphingomyelin phosphodiesterase acid like 3B)
- H2BC17 (H2B clustered histone 17)
- UFSP2 (UFM1 specific peptidase 2)
- ARMC6 (armadillo repeat containing 6)
- SERPINA5 (serpin family A member 5)
- SMPD2 (sphingomyelin phosphodiesterase 2)
- KIF18B (kinesin family member 18B)
- PPFIA3 (PPFI scaffold protein A3)
- C21orf91 (chromosome 21 open reading frame 91)
- DSCAM (DS cell adhesion molecule)
- SERPINF1 (serpin family F member 1)
- WDR19 (WD repeat domain 19)
- LRRC8E (leucine rich repeat containing 8 VRAC subunit E)
- STAG3 (STAG3 cohesin complex component)
- GSTT1 (glutathione S-transferase theta 1)
- DNAJC17 (DnaJ heat shock protein family (Hsp40) member C17)
- PLA2G10 (phospholipase A2 group X)
- POLL (DNA polymerase lambda)
- RIGI (RNA sensor RIG-I)
- CCP110 (centriolar coiled-coil protein 110)
- TWF2 (twinfilin actin binding protein 2)
- TOMM22 (translocase of outer mitochondrial membrane 22)
- NT5C (5', 3'-nucleotidase, cytosolic)
- RARS1 (arginyl-tRNA synthetase 1)
- ZXDC (ZXD family zinc finger C)
- NPM3 (nucleophosmin/nucleoplasmin 3)
- BIRC7 (baculoviral IAP repeat containing 7)
- AHR (aryl hydrocarbon receptor)
- HAUS6 (HAUS augmin like complex subunit 6)
- STX1A (syntaxin 1A)
- FBXO31 (F-box protein 31)
- NES (nestin)
- SNAI2 (snail family transcriptional repressor 2)
- PRR14L (proline rich 14 like)
- MED15 (mediator complex subunit 15)
- LY6G6C (lymphocyte antigen 6 family member G6C)
- ZNF189 (zinc finger protein 189)
- METTL8 (methyltransferase 8, tRNA N3-cytidine)
- ARHGDIG (Rho GDP dissociation inhibitor gamma)
